Organism: Homo sapiens
Source: Enrichr library LINCS L1000 Chem Pert Consensus Sigs
Set type: genes differentially expressed after treatment with a drug or compound
Resource: https://maayanlab.cloud/sigcom-lincs/#/Download

Up-regulated or higher (248):
ACTA2 ACTG2 ADD3 AFP AK4 ALB ALCAM ALDH1A1 ALDH1A3 ALDH3B2 ALOX5 AMMECR1 ANO1 ANXA3 ANXA5 APOA1 APOB ARGLU1 ARL6IP1 ARMCX3 ARMCX6 ASPH ATP1A1 ATP5MC2 ATP6V0E2
AZGP1 BAG2 BCL2A1 BEX4 BMP4 BSPRY BTG3 C3 CADPS2 CARMIL1 CASP4 CD300A CD36 CD44 CD59 CDC20 CDC45 CDH1 CDH2 CDH6 CFB CFI CHMP6 CKS2 CLDN10
CLEC11A CNOT4 COBL COCH COL10A1 COL5A2 COLEC12 CP CRABP2 CRISP3 CRYBG1 CSTB CXADR CXCL12 CXCL8 CYP1B1 CYP4B1 DACT1 DAPK1 DCT DENND4C DEPTOR DIO2 DIRAS3 DKK1
DRAM1 DUSP6 E2F2 EEF1D EFEMP1 EIF1AY EPCAM EPS8 ERAP2 ESRP1 EXOC5 F13A1 FABP4 FAM111A FERMT2 FGG FKBP14 FTL GALNT12 GALNT3 GALNT6 GCHFR GDE1 GHR GLIPR1
GREM1 GSTP1 GYG2 HAT1 HIC2 HLF HMGB2 HMGN1 HNRNPA2B1 HNRNPM HOOK2 HP HS3ST1 ID4 IDE IGFBP5 IQGAP2 ITGA6 KDM5D KLK10 KLK11 KRT19 LAPTM4B LMO4 LRIG1
LSM5 LSM7 LTF LYPD1 MAD2L1 MANBA MCUB MDFIC MDK MED28 MELK MGP MICA MS4A4A MUC16 MXRA5 MYO5C NAA16 NDN NIPSNAP2 NMI NPC2 NPY NR2F2 NUP93
OXTR PAK1 PAN2 PDE4B PDE8B PDGFC PDP1 PENK PFN2 PHLDA1 PLAAT4 PLCB1 PLK2 PLOD2 PLPPR4 PNISR PPIH PRC1 PRDX2 PRKCI PROM1 PROS1 PRPF4 PTBP3 PTK2
RARRES1 RBM14 RBM47 RBMS1 RBMX2 RBP1 REEP5 REG3A RPS17 RPS26 RPS4Y1 RSL1D1 RSRP1 RWDD2B S100A7 SCGB2A2 SEC62 SELENOP SELENOT SERPINA1 SERPINH1 SET SFRP1 SLC15A2 SLC2A10
SLC2A3 SLC6A14 SMARCA5 SNRPD1 SNRPF SORL1 SPINK1 SRSF7 ST14 ST3GAL6 STEAP1 STXBP6 SUPT20H TBL1XR1 TEX10 TFPI TFPI2 TFRC THBS2 TIMM9 TMC5 TMEM131L TMEM87A TMOD1 TMSB15A
TMT1A TNC TNFSF10 TNIK TPBG TPM4 TRAM1 TREM1 TRIM32 TWSG1 UBR5 UFM1 UGCG UGDH USP7 VCAN VTCN1 YME1L1 ZBTB18 ZFC3H1 ZNF551 ZNF586 ZNF91

Down-regulated or lower (246):
ABCA2, ABCG1, ACKR3, ACOT7, ACP5, ADAMDEC1, AHNAK2, AIM2, AKR1B1, AKR7A2, AKR7A3, ALDH3A2, ANK2, AOC1, AOX1, APBB2, APLP1, AQP3, ARHGEF18, ARHGEF4, ASS1, ATP2A2, ATP6V1D, AVPI1, BANK1,
BCAR3, BCAS1, BHMT2, BMP2, BSG, C1QA, C1QB, C2, CANT1, CD2, CD22, CD320, CD3D, CD40, CD8A, CD9, CDA, CEACAM6, CEACAM7, CEMIP, CES2, CHAC1, CHGB, CKB, CLCA1,
CLCA4, CLEC2B, CLEC3B, CNPY3, COL16A1, COL4A5, COL7A1, CPS1, CSF1R, CSF2RB, CST7, CSTA, CTH, CTSA, CTSW, CXCL1, CXCL11, CXCL13, CXCL14, CXCL9, CYCS, DAPK3, DEGS1, DIPK1A, DLD,
DMPK, DNAJC12, DYSF, EDEM1, EFHD2, EHD3, EPS8L2, ETHE1, EXT1, FABP1, FBXO28, FYB1, GALC, GBP1, GDPD3, GIMAP4, GP1BB, GRN, GZMA, GZMB, HLA-DQA1, HSPA2, HSPB8, HSPG2, HTRA1,
IFI27, IFI6, IGFBP1, IGFBP2, IKZF1, IL13RA2, IL2RG, IL32, IRF8, IRS2, ITGA8, ITM2B, JAG1, JCHAIN, KAT2A, KLF4, KLHL21, KLRK1, KRT14, KRT81, LAMB3, LAMP5, LAP3, LEFTY1, LGALS4,
LGR4, LIN37, LPCAT1, LTB, LYPD3, MAF, MAOA, MAP7, MAST4, MICAL2, MISP, MMP9, MS4A12, MUC2, MYCN, MZB1, NAV2, NCAM1, NDRG1, NDRG4, NEBL, NEFH, NEFM, NELFE, NFATC3,
NKG7, NNMT, NOTCH1, NPEPL1, NVL, NXPE4, OLFML2A, ORMDL2, P3H2, PALLD, PCK1, PCSK1, PCSK6, PDE4D, PGAM1, PLD3, PLEKHM1, PLXNA2, POLR2I, PON3, POU2AF1, PRKACB, PRUNE2, PSAT1, PSMB9,
PTGDS, PTGER4, PTPRC, PTPRE, PTPRM, PYGB, QPCT, QSOX1, RAP2A, RBCK1, RBM34, RELB, RETREG1, RFTN1, RGS5, RHOB, RIC8A, RIN2, RND3, RNF167, RNH1, RTN2, S100P, SCO2, SCPEP1,
SERPING1, SIDT2, SIK1, SLC30A1, SLC38A1, SLC39A8, SLC7A5, SMC6, SNAI2, SPAG1, SPINK4, SPOCK2, SRGN, SRPK2, ST3GAL4, ST6GALNAC2, STAR, STUB1, TACC2, TAP1, TBCB, TGFB2, THBD, TMEM147, TMEM176B,
TMEM184B, TNIP1, TPD52, TRAF3, TRAF5, TRIM36, TSC2, TSC22D1, TSPAN7, TTC39A, TULP3, TXNDC9, TYROBP, UGT2B17, VAMP1, VASP, VEGFA, WASL, ZG16, ZIC1, ZNF185

Gene set: Oxymetazoline
